Gene set: CPC001 HCC515 6H-jak3 inhibitor vi-10.0
Species: Homo sapiens
Database: Enrichr library LINCS L1000 Chem Pert
Set type: genes differentially expressed after treatment with a drug or compound
Resource: https://clue.io/

Up-regulated or higher (105):
ABCA5, ADCY2, ADRB3, AGO2, ANKRA2, ANXA11, ARHGAP28, ARID5B, ASB4, ASCC1, ATF4, ATP6V0A2, ATXN10, AVP, BATF, BCKDK, BCL10, BNC2, BTBD3, C2orf68, C2orf72, CACNB2, CACNG4, CACNG5, CAPG,
CBFA2T2, CCHCR1, CCNC, CEP68, CERS4, CHRNA3, CLCN4, CLDN7, CLEC10A, CLU, CNTN1, CRBN, CRLF3, DAZAP2, DDX28, DHRS7, DLEC1, DNAI2, DSG2, EBF2, EGFR, ENDOU, ENPP1, ENSA, EPS8L2,
ESRRA, FAM149B1, GABRA3, GOLGA1, HADHA, HDGFL3, HEBP1, HGD, HLF, HLTF, HOMER2, IDH3A, IGFBP1, IGFBP2, ITGA2B, ITGB4, KCND3, KDM6A, KIF5C, KLK2, LAP3, LHCGR, MIA2, MVB12B, NABP1,
NOP14-AS1, NOSIP, NPM1, NPM3, P2RY14, P2RY2, PDIA5, PDIA6, PDS5A, PGRMC1, PLEKHJ1, PNP, RAD50, RAD51C, RAP1GAP, RBCK1, RNH1, STK38, SYNRG, TAF1A, TAF4, TBC1D1, THAP1, TMCO1, TMEM97,
TRIM13, UTP14A, ZNF821, ZNF83, ZNF862

Down-regulated or lower (101):
CYP3A43, ARHGAP4, BLMH, CD7, DNAJC8, H2AC8, PPP1R17, EDAR, DUSP1, CCNH, ZDHHC11, CAD, BICD2, ZP2, HILPDA, WASF3, GUCA2B, ADIPOR2, GARRE1, AGXT, LRFN4, TFDP1, COL4A3, IGFBP6, IFRD1,
FZD2, PCM1, ATP5MJ, CLEC16A, TLK1, ANK2, TSR3, ZNHIT1, ZNF93, KAT7, ATXN7L1, NUP93, EIF1AX, OSGIN1, CLN3, IL1B, RPN1, KCNK5, VAT1, AOAH, C1orf35, HLA-DOA, HROB, FERMT2, INPP5D,
CSNK1A1, IL16, GPATCH3, CREM, GPATCH1, BLOC1S1, EHD3, WASHC4, H2BC8, GABBR2, CALCRL, CYLD, COG7, HOPX, FLOT1, ASB1, DAXX, FGFR2, ADAM23, PRY, COL4A6, EPAS1, CLDN9, HESX1, VAPB,
GRIN1, KAZN, COL5A1, CACYBP, EGFR, ZRSR2, CRYGC, ABCC8, JADE2, GRM4, GLRX, STAT5B, FAM50A, BAD, ZPBP, POLR1HASP, GSTZ1, PSME2, ADCY9, EFCAB11, LRP3, AP3S2, DEGS1, CRYGB, IPO13,
MSX1
